# diphenhydramine-6020

Organism: Homo sapiens
Source: Harmonizome dataset CMAP Signatures of Differentially Expressed Genes for Small Molecules
Set type: small molecule perturbation
Association: gene-small molecule associations by differential expression of gene following small molecule perturbation
Measurement: gene expression by microarray

Increased expression (100):
- LTBP4 (latent transforming growth factor beta binding protein 4)
- PDE4DIP (phosphodiesterase 4D interacting protein)
- MAST3 (microtubule associated serine/threonine kinase 3)
- MMP19 (matrix metallopeptidase 19)
- ST3GAL4 (ST3 beta-galactoside alpha-2,3-sialyltransferase 4)
- IRF2BP1 (interferon regulatory factor 2 binding protein 1)
- OSGIN1 (oxidative stress induced growth inhibitor 1)
- MAPK8IP3 (mitogen-activated protein kinase 8 interacting protein 3)
- PRPH (peripherin)
- S100A8 (S100 calcium binding protein A8)
- TAPBP (TAP binding protein)
- GPR137 (G protein-coupled receptor 137)
- CCL21 (C-C motif chemokine ligand 21)
- VPS37A (VPS37A subunit of ESCRT-I)
- IGHMBP2 (immunoglobulin mu DNA binding protein 2)
- MSMB (microseminoprotein beta)
- CFAP410 (cilia and flagella associated protein 410)
- TIMM17A (translocase of inner mitochondrial membrane 17A)
- NHERF2 (NHERF family PDZ scaffold protein 2)
- ARNT (aryl hydrocarbon receptor nuclear translocator)
- RHOBTB2 (Rho related BTB domain containing 2)
- LOC644450
- CXCR4 (C-X-C motif chemokine receptor 4)
- SLC6A8 (solute carrier family 6 member 8)
- SLC17A7 (solute carrier family 17 member 7)
- HOXA3 (homeobox A3)
- KDM4C (lysine demethylase 4C)
- AXIN1 (axin 1)
- ATP9A (ATPase phospholipid transporting 9A)
- AMOT (angiomotin)
- S100A7 (S100 calcium binding protein A7)
- HLA-DPA1 (major histocompatibility complex, class II, DP alpha 1)
- TMEM259 (transmembrane protein 259)
- LZTS3 (leucine zipper tumor suppressor family member 3)
- TGFBI (transforming growth factor beta induced)
- HTR1E (5-hydroxytryptamine receptor 1E)
- RPL23AP32 (ribosomal protein L23a pseudogene 32)
- DNASE1L2 (deoxyribonuclease 1 like 2)
- S100A9 (S100 calcium binding protein A9)
- DIXDC1 (DIX domain containing 1)
- NR3C1 (nuclear receptor subfamily 3 group C member 1)
- CPSF1 (cleavage and polyadenylation specific factor 1)
- CDK18 (cyclin dependent kinase 18)
- NPY2R (neuropeptide Y receptor Y2)
- RARRES2 (retinoic acid receptor responder 2)
- EPS15L1 (epidermal growth factor receptor pathway substrate 15 like 1)
- SCAF4 (SR-related CTD associated factor 4)
- ENO3 (enolase 3)
- ZFP36L2 (ZFP36 like 2 zinc finger CCCH-type)
- TUBA4B (tubulin alpha 4b)
- KPNA5 (karyopherin subunit alpha 5)
- SLC7A9 (solute carrier family 7 member 9)
- FADS3 (fatty acid desaturase 3)
- RSU1 (Ras suppressor protein 1)
- RUNX1 (RUNX family transcription factor 1)
- SLC35E2A (solute carrier family 35 member E2A (pseudogene))
- CCKBR (cholecystokinin B receptor)
- PER3 (period circadian regulator 3)
- TACC1 (transforming acidic coiled-coil containing protein 1)
- PBXIP1 (PBX homeobox interacting protein 1)
- NCOA2 (nuclear receptor coactivator 2)
- MYL4 (myosin light chain 4)
- METTL16 (methyltransferase 16, RNA N6-adenosine)
- C1QTNF3 (C1q and TNF related 3)
- CCRL2 (C-C motif chemokine receptor like 2)
- SH3BP2 (SH3 domain binding protein 2)
- ZER1 (zyg-11 related cell cycle regulator)
- SEMA3F (semaphorin 3F)
- CSHL1 (chorionic somatomammotropin hormone like 1)
- SLC66A1 (solute carrier family 66 member 1)
- INHBA (inhibin subunit beta A)
- EIF2S2 (eukaryotic translation initiation factor 2 subunit beta)
- DAGLA (diacylglycerol lipase alpha)
- MERTK (MER proto-oncogene, tyrosine kinase)
- MYOF (myoferlin)
- DPYSL4 (dihydropyrimidinase like 4)
- STK11 (serine/threonine kinase 11)
- MAPRE3 (microtubule associated protein RP/EB family member 3)
- PGAP1 (post-GPI attachment to proteins inositol deacylase 1)
- DDX28 (DEAD-box helicase 28)
- GSTP1 (glutathione S-transferase pi 1)
- PLEKHF1 (pleckstrin homology and FYVE domain containing 1)
- LINC03124 (long independently transcribed non-coding RNA 3124)
- PI4K2A (phosphatidylinositol 4-kinase type 2 alpha)
- GRK4 (G protein-coupled receptor kinase 4)
- FBXO41 (F-box protein 41)
- ACKR5 (atypical chemokine receptor 5)
- CAMK2G (calcium/calmodulin dependent protein kinase II gamma)
- GNB1L (G protein subunit beta 1 like)
- SF3A2 (splicing factor 3a subunit 2)
- A1CF (APOBEC1 complementation factor)
- CYB5R2 (cytochrome b5 reductase 2)
- UBE3A (ubiquitin protein ligase E3A)
- DOCK6 (dedicator of cytokinesis 6)
- TTC28 (tetratricopeptide repeat domain 28)
- PRR5 (proline rich 5)
- SLC35D1 (solute carrier family 35 member D1)
- VIPR1 (vasoactive intestinal peptide receptor 1)
- GNRHR (gonadotropin releasing hormone receptor)
- EFNB3 (ephrin B3)

Decreased expression (98):
ABI3BP, ACTA1, AGMAT, ALPK1, ANKRD11, AP1S1, ASH1L, ASPHD1, ATAD5, BCL11B, CARTPT, CBL, CD82, CHST10, CLDN15, CYP2W1, DCAF16, DDX54, EIF2S3, EMSY, EPPK1, FAM86C1P, FKBP10, GINS4, GNG4,
GPATCH2L, GPRASP1, GRTP1, GSTA4, GTF2A1, H1-3, H1-4, HAUS2, HGSNAT, HOXA4, HOXC10, HOXD11, IFI6, IFIT1, IFITM1, IL17RA, IRAK4, IRF9, KANSL1L, KIAA0894, KLHL25, LAMA3, LIN7B, LRCH1, LRIG2,
LRRTM2, MAFB, MIS18BP1, NAA15, NAG18, NEAT1, NLK, NOCT, ONECUT2, OPA3, PARP16, PDE12, PDE6C, PGBD5, PIP5K1A, PMCH, RAB3D, RASAL1, RFX7, RIMBP2, RIN1, RPL13P5, RSF1, RTL10, SAMD9,
SCAI, SEMA4A, SERGEF, SLC9A2, SMAD5, SPINK5, TAGLN3, TEAD1, TENT5C, TEP1, TFAP4, TRMT9B, UPK2, VCPIP1, VNN2, WDR76, XRCC2, ZFP37, ZNF180, ZNF606, ZNF652, ZNF669, ZNF770
